BRD-K49328571_dasatinib_HS578T_3_h_0.04_um
Homo sapiens, Harmonizome dataset LINCS L1000 CMAP Signatures of Differentially Expressed Genes for Small Molecules

Set type: small molecule perturbation
Association: gene-small molecule associations by differential expression of gene following small molecule perturbation
Measurement: gene expression by L1000 assay

Increased expression (28):
- 1060P11.3
- A2M (alpha-2-macroglobulin)
- AKR1C1 (aldo-keto reductase family 1 member C1)
- AKR1C2 (aldo-keto reductase family 1 member C2)
- AKR1C3 (aldo-keto reductase family 1 member C3)
- BEX3 (brain expressed X-linked 3)
- CDC25B (cell division cycle 25B)
- DDIT4 (DNA damage inducible transcript 4)
- FBLN1 (fibulin 1)
- HOXA5 (homeobox A5)
- HPGD (15-hydroxyprostaglandin dehydrogenase)
- IKBKE (inhibitor of nuclear factor kappa B kinase subunit epsilon)
- INPP4B (inositol polyphosphate-4-phosphatase type II B)
- ITM2A (integral membrane protein 2A)
- KRT14 (keratin 14)
- LGALS3BP (galectin 3 binding protein)
- MGLL (monoglyceride lipase)
- MTSS1 (MTSS I-BAR domain containing 1)
- NBL1 (NBL1, DAN family BMP antagonist)
- RBPMS (RNA binding protein, mRNA processing factor)
- RHOBTB3 (Rho related BTB domain containing 3)
- ROBO1 (roundabout guidance receptor 1)
- RPS6KA2 (ribosomal protein S6 kinase A2)
- SFN (stratifin)
- SLAMF1 (signaling lymphocytic activation molecule family member 1)
- TFPI2 (tissue factor pathway inhibitor 2)
- THYN1 (thymocyte nuclear protein 1)
- TUBB6 (tubulin beta 6 class V)

Decreased expression (43):
C5AR1, GBP1, GADD45B, ZBTB18, MYBPC1, CCL2, NEBL, GADD45A, KLF5, NRN1, FOSL1, PROM1, FPR1, EMP1, KCTD12, F2RL1, EDN1, ENC1, ESRP1, SLC16A3, NAMPT, SON, KLF10, MAFB, S100A12,
LTF, SLC1A1, NPY1R, VCAN, SOX9, CD14, DUSP10, CDH1, IER3, SLC27A2, RAD23B, FOXG1, LGR5, MNDA, FLNB, PHLDA1, FCN1, HBB
